Gene list: CPC013 HCC515 6H-BRD-U68942961-10.0
Species: Homo sapiens
Database: Enrichr library LINCS L1000 Chem Pert
Set type: genes differentially expressed after treatment with a drug or compound
Resource: https://clue.io/

Up-regulated or higher (93):
- CLDN7 (claudin 7)
- KAT8 (lysine acetyltransferase 8)
- LINC00115 (long independently transcribed non-coding RNA 115)
- ANP32A (acidic nuclear phosphoprotein 32 family member A)
- IGHM (immunoglobulin heavy constant mu)
- PRCP (prolylcarboxypeptidase)
- CACYBP (calcyclin binding protein)
- G6PC2 (glucose-6-phosphatase catalytic subunit 2)
- ERAP1 (endoplasmic reticulum aminopeptidase 1)
- PHGDH (phosphoglycerate dehydrogenase)
- GADD45A (growth arrest and DNA damage inducible alpha)
- HSPH1 (heat shock protein family H (Hsp110) member 1)
- ABHD2 (abhydrolase domain containing 2, acylglycerol lipase)
- PTK2B (protein tyrosine kinase 2 beta)
- ATP2A3 (ATPase sarcoplasmic/endoplasmic reticulum Ca2+ transporting 3)
- EEF1E1 (eukaryotic translation elongation factor 1 epsilon 1)
- GUCY1B2 (guanylate cyclase 1 soluble subunit beta 2 (pseudogene))
- NUDT7 (nudix hydrolase 7)
- APEH (acylaminoacyl-peptide hydrolase)
- DICER1 (dicer 1, ribonuclease III)
- UTP14A (UTP14A small subunit processome component)
- TIPARP (TCDD inducible poly(ADP-ribose) polymerase)
- EXT1 (exostosin glycosyltransferase 1)
- ZNF839 (zinc finger protein 839)
- GUCY1B1 (guanylate cyclase 1 soluble subunit beta 1)
- ZP2 (zona pellucida glycoprotein 2)
- MELK (maternal embryonic leucine zipper kinase)
- HOMER2 (homer scaffold protein 2)
- SH3BP5 (SH3 domain binding protein 5)
- REG1CP (regenerating family member 1 gamma, pseudogene)
- DNAJC24 (DnaJ heat shock protein family (Hsp40) member C24)
- CPS1-IT1 (CPS1 intronic transcript 1)
- KAZALD1 (Kazal type serine peptidase inhibitor domain 1)
- PMVK (phosphomevalonate kinase)
- MMP1 (matrix metallopeptidase 1)
- STK10 (serine/threonine kinase 10)
- ATXN10 (ataxin 10)
- HNF4G (hepatocyte nuclear factor 4 gamma)
- B4GALT4 (beta-1,4-galactosyltransferase 4)
- HSD17B11 (hydroxysteroid 17-beta dehydrogenase 11)
- RAP2A (RAP2A, member of RAS oncogene family)
- ABCD3 (ATP binding cassette subfamily D member 3)
- CAPN1 (calpain 1)
- C5 (complement C5)
- RRP1B (ribosomal RNA processing 1B)
- IL13RA1 (interleukin 13 receptor subunit alpha 1)
- CCNH (cyclin H)
- CCL25 (C-C motif chemokine ligand 25)
- NQO2 (N-ribosyldihydronicotinamide:quinone dehydrogenase 2)
- MTHFD2 (methylenetetrahydrofolate dehydrogenase (NADP+ dependent) 2, methenyltetrahydrofolate cyclohydrolase)
- CENPS (centromere protein S)
- AKR1A1 (aldo-keto reductase family 1 member A1)
- CD44 (CD44 molecule (IN blood group))
- CDC45 (cell division cycle 45)
- RAB5A (RAB5A, member RAS oncogene family)
- ANKRD10 (ankyrin repeat domain 10)
- EPHA3 (EPH receptor A3)
- FAIM (Fas apoptotic inhibitory molecule)
- PTPRF (protein tyrosine phosphatase receptor type F)
- ZNF586 (zinc finger protein 586)
- NHLRC2 (NHL repeat containing 2)
- SYK (spleen associated tyrosine kinase)
- NOTCH1 (notch receptor 1)
- NTRK2 (neurotrophic receptor tyrosine kinase 2)
- KIF5C (kinesin family member 5C)
- PTMA (prothymosin alpha)
- CCDC59 (coiled-coil domain containing 59)
- AKAP1 (A-kinase anchoring protein 1)
- POLR1HASP (POLR1H antisense, pseudogene)
- ATP6V0E1 (ATPase H+ transporting V0 subunit e1)
- BATF (basic leucine zipper ATF-like transcription factor)
- LMO4 (LIM domain only 4)
- AQP1 (aquaporin 1 (Colton blood group))
- PPP1R7 (protein phosphatase 1 regulatory subunit 7)
- NXT1 (nuclear transport factor 2 like export factor 1)
- PHKB (phosphorylase kinase regulatory subunit beta)
- FOXC2 (forkhead box C2)
- AIF1 (allograft inflammatory factor 1)
- DSG2 (desmoglein 2)
- AMDHD2 (amidohydrolase domain containing 2)
- C11orf71 (chromosome 11 open reading frame 71)
- DHRS7 (dehydrogenase/reductase 7)
- TRIM13 (tripartite motif containing 13)
- AGL (amylo-alpha-1,6-glucosidase and 4-alpha-glucanotransferase)
- CBX3 (chromobox 3)
- ATP11B (ATPase phospholipid transporting 11B (putative))
- CA14 (carbonic anhydrase 14)
- HSP90B1 (heat shock protein 90 beta family member 1)
- ARID5B (AT-rich interaction domain 5B)
- EDA (ectodysplasin A)
- MVB12B (multivesicular body subunit 12B)
- TERF2IP (TERF2 interacting protein)
- HNF4A (hepatocyte nuclear factor 4 alpha)

Down-regulated or lower (69):
ABCD1, ADAM3A, ADCK2, ADRA1A, ADSL, ADSS2, AKR1C1, ALDH4A1, ALDH6A1, ALDH9A1, ALDOA, AOAH, ARIH1, ARL4C, ASS1, ATXN2L, AURKA, B4GALT7, BBS4, BLCAP, CAPN3, CASKIN2, CBLB, CD27, CD4,
CD55, CDH2, CEP135, CLEC1B, COPE, CPNE6, CRHR1, DICER1, DNASE2, DYNC1LI2, EED, EID1, EIF4ENIF1, FAM222B, GCAT, GUSBP11, HAT1, HBB, HLA-DMA, KCND3, KIF15, KRT31, LDHC, LINC01565, LOC100170939,
LRP3, METTL4, NOC2L, NOTCH2, NRF1, NRG1, OCRL, PHC1, PRRC2C, RASGRP2, RECK, RPAP1, RRN3, SBSPON, STAMBP, TP53BP1, UBE3C, UGDH, VCL
